# Benztropine (mesylate)_C32

Organism: Homo sapiens
Source: Harmonizome dataset Tahoe Therapeutics Tahoe 100M Perturbation Atlas
Set type: drug perturbation
Association: gene-drug perturbation associations by differential expression of gene following drug perturbation
Measurement: gene expression by RNA-seq

Benztropine (mesylate) perturbation in C32 cell line (Tahoe Therapeutics)

Increased expression (100):
- NAMPT (nicotinamide phosphoribosyltransferase)
- FN1 (fibronectin 1)
- KMT2E (lysine methyltransferase 2E (inactive))
- ACSL3 (acyl-CoA synthetase long chain family member 3)
- EXT1 (exostosin glycosyltransferase 1)
- SERPINE2 (serpin family E member 2)
- PDIA4 (protein disulfide isomerase family A member 4)
- HIF1A (hypoxia inducible factor 1 subunit alpha)
- AHNAK (AHNAK nucleoprotein)
- HSP90AB1 (heat shock protein 90 alpha family class B member 1)
- ENO1 (enolase 1)
- ZNF292 (zinc finger protein 292)
- LEF1 (lymphoid enhancer binding factor 1)
- MT2A (metallothionein 2A)
- BHLHE40 (basic helix-loop-helix family member e40)
- IFI16 (interferon gamma inducible protein 16)
- MDM2 (MDM2 proto-oncogene)
- FMN1 (formin 1)
- NEDD4L (NEDD4 like E3 ubiquitin protein ligase)
- A2M (alpha-2-macroglobulin)
- MKLN1 (muskelin 1)
- INPP4B (inositol polyphosphate-4-phosphatase type II B)
- PPFIBP1 (PPFIB scaffold protein 1)
- VGF (VGF nerve growth factor inducible)
- IFRD1 (interferon related developmental regulator 1)
- ANXA2 (annexin A2)
- MRTFA (myocardin related transcription factor A)
- RYBP (RING1 and YY1 binding protein)
- GPC6 (glypican 6)
- PDE10A (phosphodiesterase 10A)
- VGLL4 (vestigial like family member 4)
- TMEM178B (transmembrane protein 178B)
- EMP1 (epithelial membrane protein 1)
- UBC (ubiquitin C)
- MACF1 (microtubule actin crosslinking factor 1)
- ARRDC3 (arrestin domain containing 3)
- CTNNA1 (catenin alpha 1)
- DDIT4 (DNA damage inducible transcript 4)
- EGLN1 (egl-9 family hypoxia inducible factor 1)
- PNPLA8 (patatin like domain 8, phospholipase A2)
- ERO1A (endoplasmic reticulum oxidoreductase 1 alpha)
- UBE2H (ubiquitin conjugating enzyme E2 H)
- SSH1 (slingshot protein phosphatase 1)
- PABPC1 (poly(A) binding protein cytoplasmic 1)
- FNDC3B (fibronectin type III domain containing 3B)
- CALU (calumenin)
- CDC73 (cell division cycle 73)
- PTGS2 (prostaglandin-endoperoxide synthase 2)
- SPTBN1 (spectrin beta, non-erythrocytic 1)
- APP (amyloid beta precursor protein)
- RLF (RLF zinc finger)
- TM4SF1 (transmembrane 4 L six family member 1)
- MMP14 (matrix metallopeptidase 14)
- GPRC5A (G protein-coupled receptor class C group 5 member A)
- RAB1A (RAB1A, member RAS oncogene family)
- MFSD12 (major facilitator superfamily domain containing 12)
- TRIM9 (tripartite motif containing 9)
- RHEB (Ras homolog, mTORC1 binding)
- LRMDA (leucine rich melanocyte differentiation associated)
- PDE4D (phosphodiesterase 4D)
- SAMD4A (sterile alpha motif domain containing 4A)
- HIVEP2 (HIVEP zinc finger 2)
- PGK1 (phosphoglycerate kinase 1)
- GAPDH (glyceraldehyde-3-phosphate dehydrogenase)
- CAMSAP2 (calmodulin regulated spectrin associated protein family member 2)
- RASA3 (RAS p21 protein activator 3)
- ODR4 (odr-4 GPCR localization factor homolog)
- PUM1 (pumilio RNA binding family member 1)
- NFKBIZ (NFKB inhibitor zeta)
- HSP90AA1 (heat shock protein 90 alpha family class A member 1)
- COG5 (component of oligomeric golgi complex 5)
- DSTYK (dual serine/threonine and tyrosine protein kinase)
- HOOK2 (hook microtubule tethering protein 2)
- TNPO3 (transportin 3)
- ELL2 (elongation factor for RNA polymerase II 2)
- APLP2 (amyloid beta precursor like protein 2)
- NUP58 (nucleoporin 58)
- EIF4H (eukaryotic translation initiation factor 4H)
- ELF2 (E74 like ETS transcription factor 2)
- TPT1 (tumor protein, translationally-controlled 1)
- POLR2A (RNA polymerase II subunit A)
- ACTN4 (actinin alpha 4)
- RBM33 (RNA binding motif protein 33)
- SPAG9 (sperm associated antigen 9)
- LGALS3 (galectin 3)
- UBE2D3 (ubiquitin conjugating enzyme E2 D3)
- GSN (gelsolin)
- CTNNB1 (catenin beta 1)
- ACTG1 (actin gamma 1)
- YBX3 (Y-box binding protein 3)
- WSB1 (WD repeat and SOCS box containing 1)
- CD109 (CD109 molecule)
- FAT1 (FAT atypical cadherin 1)
- MAP2K1 (mitogen-activated protein kinase kinase 1)
- SMAD3 (SMAD family member 3)
- FBXO32 (F-box protein 32)
- BBX (BBX high mobility group box domain containing)
- ICAM1 (intercellular adhesion molecule 1)
- NDRG1 (N-myc downstream regulated 1)
- LOC112694756 (uncharaterized LOC112694756)

Decreased expression (100):
- NLGN1 (neuroligin 1)
- CENPF (centromere protein F)
- EHBP1 (EH domain binding protein 1)
- SCD (stearoyl-CoA desaturase)
- FBXL7 (F-box and leucine rich repeat protein 7)
- TIMP3 (TIMP metallopeptidase inhibitor 3)
- MRPS6 (mitochondrial ribosomal protein S6)
- GHR (growth hormone receptor)
- MAGI2 (membrane associated guanylate kinase, WW and PDZ domain containing 2)
- CTTNBP2 (cortactin binding protein 2)
- PLIN2 (perilipin 2)
- OXR1 (oxidation resistance 1)
- IGFBP5 (insulin like growth factor binding protein 5)
- PTK2 (protein tyrosine kinase 2)
- TBC1D22A (TBC1 domain family member 22A)
- GDF15 (growth differentiation factor 15)
- PTCHD4 (patched domain containing 4)
- RBMS3 (RNA binding motif single stranded interacting protein 3)
- PTPN12 (protein tyrosine phosphatase non-receptor type 12)
- PLCB1 (phospholipase C beta 1)
- EGR1 (early growth response 1)
- ZBTB20 (zinc finger and BTB domain containing 20)
- HILPDA (hypoxia inducible lipid droplet associated)
- TMSB10 (thymosin beta 10)
- TRIM2 (tripartite motif containing 2)
- SCFD2 (sec1 family domain containing 2)
- DCBLD2 (discoidin, CUB and LCCL domain containing 2)
- SOX5 (SRY-box transcription factor 5)
- MDGA2 (MAM domain containing glycosylphosphatidylinositol anchor 2)
- AHCYL2 (adenosylhomocysteinase like 2)
- HLA-B (major histocompatibility complex, class I, B)
- CCDC91 (coiled-coil domain containing 91)
- NBAS (NBAS subunit of NRZ tethering complex)
- RFX7 (regulatory factor X7)
- ESYT2 (extended synaptotagmin 2)
- PTPRD (protein tyrosine phosphatase receptor type D)
- ENO2 (enolase 2)
- LINGO2 (leucine rich repeat and Ig domain containing 2)
- PAFAH1B1 (platelet activating factor acetylhydrolase 1b regulatory subunit 1)
- SRPK2 (SRSF protein kinase 2)
- PRKD1 (protein kinase D1)
- KTN1 (kinectin 1)
- GULP1 (GULP PTB domain containing engulfment adaptor 1)
- SBF2 (SET binding factor 2)
- TNRC6B (trinucleotide repeat containing adaptor 6B)
- RANBP17 (RAN binding protein 17)
- BIRC6 (baculoviral IAP repeat containing 6)
- VIM (vimentin)
- TPI1 (triosephosphate isomerase 1)
- P4HA1 (prolyl 4-hydroxylase subunit alpha 1)
- ITPR1 (inositol 1,4,5-trisphosphate receptor type 1)
- IL1RAPL1 (interleukin 1 receptor accessory protein like 1)
- CDK14 (cyclin dependent kinase 14)
- PAN3 (poly(A) specific ribonuclease subunit PAN3)
- JAZF1 (JAZF zinc finger 1)
- MBNL2 (muscleblind like splicing regulator 2)
- IMMP2L (inner mitochondrial membrane peptidase subunit 2)
- SETD5 (SET domain containing 5)
- VDAC1 (voltage dependent anion channel 1)
- S100A6 (S100 calcium binding protein A6)
- LRAT (lecithin retinol acyltransferase)
- SLC5A3 (solute carrier family 5 member 3)
- COL4A5 (collagen type IV alpha 5 chain)
- MMP16 (matrix metallopeptidase 16)
- MKI67 (marker of proliferation Ki-67)
- GPATCH8 (G-patch domain containing 8)
- TAGLN2 (transgelin 2)
- SUCLG2 (succinate-CoA ligase GDP-forming subunit beta)
- ANKIB1 (ankyrin repeat and IBR domain containing 1)
- PIAS2 (protein inhibitor of activated STAT 2)
- RNF145 (ring finger protein 145)
- ITGB8 (integrin subunit beta 8)
- BABAM2 (BRISC and BRCA1 A complex member 2)
- HSP90B1 (heat shock protein 90 beta family member 1)
- SMURF1 (SMAD specific E3 ubiquitin protein ligase 1)
- OSMR (oncostatin M receptor)
- COL8A1 (collagen type VIII alpha 1 chain)
- ADAM19 (ADAM metallopeptidase domain 19)
- ZFYVE16 (zinc finger FYVE-type containing 16)
- HIPK2 (homeodomain interacting protein kinase 2)
- RBM26 (RNA binding motif protein 26)
- ATF6 (activating transcription factor 6)
- BPTF (bromodomain PHD finger transcription factor)
- AKAP9 (A-kinase anchoring protein 9)
- NPR2 (natriuretic peptide receptor 2)
- ASPM (assembly factor for spindle microtubules)
- ZCCHC7 (zinc finger CCHC-type containing 7)
- HSPG2 (heparan sulfate proteoglycan 2)
- MARK3 (microtubule affinity regulating kinase 3)
- DLG1 (discs large MAGUK scaffold protein 1)
- CHD6 (chromodomain helicase DNA binding protein 6)
- VPS50 (VPS50 subunit of EARP/GARPII complex)
- SREBF2 (sterol regulatory element binding transcription factor 2)
- PDE4B (phosphodiesterase 4B)
- MEIS2 (Meis homeobox 2)
- SRSF11 (serine and arginine rich splicing factor 11)
- NEDD4 (NEDD4 E3 ubiquitin protein ligase)
- NAV2 (neuron navigator 2)
- COL19A1 (collagen type XIX alpha 1 chain)
- PCMTD1 (protein-L-isoaspartate (D-aspartate) O-methyltransferase domain containing 1)
